# demecarium bromide-6269

Organism: Homo sapiens
Source: Enrichr library Old CMAP
Set type: genes differentially expressed after treatment with a drug or compound
Resource: http://www.broadinstitute.org/cmap/

Up-regulated or higher (100):
- FRS2 (fibroblast growth factor receptor substrate 2)
- SLC12A4 (solute carrier family 12 member 4)
- RNF2 (ring finger protein 2)
- SPINK4 (serine peptidase inhibitor Kazal type 4)
- GRM4 (glutamate metabotropic receptor 4)
- SMTN (smoothelin)
- RGS12 (regulator of G protein signaling 12)
- VAX2 (ventral anterior homeobox 2)
- MAST3 (microtubule associated serine/threonine kinase 3)
- PRKACA (protein kinase cAMP-activated catalytic subunit alpha)
- GRPR (gastrin releasing peptide receptor)
- DYRK3 (dual specificity tyrosine phosphorylation regulated kinase 3)
- TRD (T cell receptor delta locus)
- HAUS5 (HAUS augmin like complex subunit 5)
- ORC5 (origin recognition complex subunit 5)
- KLF4 (KLF transcription factor 4)
- GTPBP1 (GTP binding protein 1)
- CSTF2T (cleavage stimulation factor subunit 2 tau variant)
- ZNF324 (zinc finger protein 324)
- STAG3L1 (STAG3 cohesin complex component like 1 (pseudogene))
- ATG3 (autophagy related 3)
- DDX3X (DEAD-box helicase 3 X-linked)
- CRABP1 (cellular retinoic acid binding protein 1)
- KIAA0930 (KIAA0930)
- PLSCR3 (phospholipid scramblase 3)
- IMPG2 (interphotoreceptor matrix proteoglycan 2)
- ABCD1 (ATP binding cassette subfamily D member 1)
- TM2D1 (TM2 domain containing 1)
- PDLIM7 (PDZ and LIM domain 7)
- BMP4 (bone morphogenetic protein 4)
- SPSB1 (splA/ryanodine receptor domain and SOCS box containing 1)
- NIPAL2 (NIPA like domain containing 2)
- ZNF76 (zinc finger protein 76)
- SLC7A1 (solute carrier family 7 member 1)
- PGAP3 (post-GPI attachment to proteins phospholipase 3)
- ZNF365 (zinc finger protein 365)
- SEPTIN11
- TASL (TLR adaptor interacting with endolysosomal SLC15A4)
- ARAP1 (ArfGAP with RhoGAP domain, ankyrin repeat and PH domain 1)
- ATP2A3 (ATPase sarcoplasmic/endoplasmic reticulum Ca2+ transporting 3)
- SAP30L-AS1 (SAP30L and GALNT10 antisense RNA 1)
- SLC47A1 (solute carrier family 47 member 1)
- DGAT1 (diacylglycerol O-acyltransferase 1)
- IDS (iduronate 2-sulfatase)
- GREM2 (gremlin 2, DAN family BMP antagonist)
- XRCC4 (X-ray repair cross complementing 4)
- LOC57399
- NF1 (neurofibromin 1)
- MYOF (myoferlin)
- SUGP2 (SURP and G-patch domain containing 2)
- SEMA3F (semaphorin 3F)
- PDE8B (phosphodiesterase 8B)
- ADAM22 (ADAM metallopeptidase domain 22)
- MTF2 (metal response element binding transcription factor 2)
- AGFG2 (ArfGAP with FG repeats 2)
- SNAPC5 (small nuclear RNA activating complex polypeptide 5)
- ZBTB48 (zinc finger and BTB domain containing 48)
- CAVIN1 (caveolae associated protein 1)
- FRMPD1 (FERM and PDZ domain containing 1)
- LYN (LYN proto-oncogene, Src family tyrosine kinase)
- IBA57 (iron-sulfur cluster assembly factor IBA57)
- CLSPN (claspin)
- PLEKHM1 (pleckstrin homology and RUN domain containing M1)
- MAPK8IP3 (mitogen-activated protein kinase 8 interacting protein 3)
- RAD54L2 (RAD54 like 2)
- C1orf159 (chromosome 1 open reading frame 159)
- PPP4R3A (protein phosphatase 4 regulatory subunit 3A)
- PCNX4 (pecanex 4)
- EIF2S2 (eukaryotic translation initiation factor 2 subunit beta)
- ZNF750 (zinc finger protein 750)
- ITPR2 (inositol 1,4,5-trisphosphate receptor type 2)
- FGL1 (fibrinogen like 1)
- PRR5 (proline rich 5)
- CTAGE9 (CTAGE family member 9)
- SLC12A8 (solute carrier family 12 member 8)
- SCAMP1 (secretory carrier membrane protein 1)
- ITGA3 (integrin subunit alpha 3)
- PIN4 (peptidylprolyl cis/trans isomerase, NIMA-interacting 4)
- ELP1 (elongator acetyltransferase complex subunit 1)
- ETS2 (ETS proto-oncogene 2, transcription factor)
- PHTF2 (putative homeodomain transcription factor 2)
- TIMM17A (translocase of inner mitochondrial membrane 17A)
- HOXB7 (homeobox B7)
- SLC4A4 (solute carrier family 4 member 4)
- STAG3L4 (STAG3 cohesin complex component like 4 (pseudogene))
- LOC100287076
- ALPK1 (alpha kinase 1)
- CD52 (CD52 molecule)
- LDB1 (LIM domain binding 1)
- SHB (SH2 domain containing adaptor protein B)
- CNN1 (calponin 1)
- KLHL22 (kelch like family member 22)
- ARHGEF26 (Rho guanine nucleotide exchange factor 26)
- RPS6KA2 (ribosomal protein S6 kinase A2)
- TK2 (thymidine kinase 2)
- NEK9 (NIMA related kinase 9)
- HCG4 (HLA complex group 4)
- EXO5 (exonuclease 5)
- H4C1 (H4 clustered histone 1)
- KLHL28 (kelch like family member 28)

Down-regulated or lower (100):
- ZNF442 (zinc finger protein 442)
- STK16 (serine/threonine kinase 16)
- TRIM25 (tripartite motif containing 25)
- MRPL52 (mitochondrial ribosomal protein L52)
- GNPDA1 (glucosamine-6-phosphate deaminase 1)
- AZI2 (5-azacytidine induced 2)
- GABPA (GA binding protein transcription factor subunit alpha)
- SNRPF (small nuclear ribonucleoprotein polypeptide F)
- BMERB1 (bMERB domain containing 1)
- PSTPIP2 (proline-serine-threonine phosphatase interacting protein 2)
- TNS3 (tensin 3)
- CLDN15 (claudin 15)
- ANKZF1 (ankyrin repeat and zinc finger peptidyl tRNA hydrolase 1)
- CENPT (centromere protein T)
- ZNF787 (zinc finger protein 787)
- ZNF747 (zinc finger protein 747)
- PROCR (protein C receptor)
- ASPSCR1 (ASPSCR1 tether for SLC2A4, UBX domain containing)
- MYO1E (myosin IE)
- SLC35C1 (solute carrier family 35 member C1)
- DYNC2I1 (dynein 2 intermediate chain 1)
- GLE1 (GLE1 RNA export mediator)
- VASH1 (vasohibin 1)
- ATP6V0A1 (ATPase H+ transporting V0 subunit a1)
- FKBP10 (FKBP prolyl isomerase 10)
- ABTB2 (ankyrin repeat and BTB domain containing 2)
- LOC171220
- COX6A2 (cytochrome c oxidase subunit 6A2)
- TFF2 (trefoil factor 2)
- PYCR3 (pyrroline-5-carboxylate reductase 3)
- F3 (coagulation factor III, tissue factor)
- POMT2 (protein O-mannosyltransferase 2)
- PCDHB3 (protocadherin beta 3)
- ZNF205 (zinc finger protein 205)
- ASPHD1 (aspartate beta-hydroxylase domain containing 1)
- LOC100288387
- CA11 (carbonic anhydrase 11 (inactive))
- TH (tyrosine hydroxylase)
- KDM1A (lysine demethylase 1A)
- ZNF280D (zinc finger protein 280D)
- EPHA2 (EPH receptor A2)
- PARD6A (par-6 family cell polarity regulator alpha)
- METRN (meteorin, glial cell differentiation regulator)
- XPNPEP3 (X-prolyl aminopeptidase 3)
- SOX3 (SRY-box transcription factor 3)
- LIN7B (lin-7 cell polarity scaffold B)
- CHIC2 (cysteine rich hydrophobic domain 2)
- PPP1R3C (protein phosphatase 1 regulatory subunit 3C)
- SYTL2 (synaptotagmin like 2)
- PCBP4 (poly(rC) binding protein 4)
- ORMDL2 (ORMDL sphingolipid biosynthesis regulator 2)
- TOP6BL (TOP6B like initiator of meiotic double strand breaks)
- APBB3 (amyloid beta precursor protein binding family B member 3)
- PPP4R3B (protein phosphatase 4 regulatory subunit 3B)
- SECTM1 (secreted and transmembrane 1)
- CHMP7 (charged multivesicular body protein 7)
- CBR4 (carbonyl reductase 4)
- PYGB (glycogen phosphorylase B)
- DYNC2H1 (dynein cytoplasmic 2 heavy chain 1)
- SLC20A2 (solute carrier family 20 member 2)
- PGM1 (phosphoglucomutase 1)
- RAB3IL1 (RAB3A interacting protein like 1)
- RNF146 (ring finger protein 146)
- ZNF276 (zinc finger protein 276)
- GNL1 (G protein nucleolar 1)
- SYCP2 (synaptonemal complex protein 2)
- BCKDHA (branched chain keto acid dehydrogenase E1 subunit alpha)
- MOSPD3 (motile sperm domain containing 3)
- SLC31A1 (solute carrier family 31 member 1)
- TPST2 (tyrosylprotein sulfotransferase 2)
- GTF2H3 (general transcription factor IIH subunit 3)
- RFTN1 (raftlin, lipid raft linker 1)
- MT1HL1 (metallothionein 1H like 1)
- LOC202181
- NPIPB15 (nuclear pore complex interacting protein family member B15)
- IFT70A (intraflagellar transport 70A)
- TIMM13 (translocase of inner mitochondrial membrane 13)
- TRMT2A (tRNA methyltransferase 2A)
- FAM184A (family with sequence similarity 184 member A)
- CIDEC (cell death inducing DFFA like effector c)
- GTF2I (general transcription factor IIi)
- ZNF227 (zinc finger protein 227)
- RNF19A (ring finger protein 19A, RBR E3 ubiquitin protein ligase)
- AXIN1 (axin 1)
- PRSS16 (serine protease 16)
- GADD45G (growth arrest and DNA damage inducible gamma)
- VCPIP1 (valosin containing protein interacting protein 1)
- KMT5A (lysine methyltransferase 5A)
- UBE2NL (ubiquitin conjugating enzyme E2 N like (gene/pseudogene))
- MPI (mannose phosphate isomerase)
- LRFN3 (leucine rich repeat and fibronectin type III domain containing 3)
- FAM114A2 (family with sequence similarity 114 member A2)
- WLS (Wnt ligand secretion mediator)
- ACP2 (acid phosphatase 2, lysosomal)
- EEF2KMT (eukaryotic elongation factor 2 lysine methyltransferase)
- ZDHHC14 (zDHHC palmitoyltransferase 14)
- CCDC88C (coiled-coil and HOOK domain protein 88C)
- KLHL12 (kelch like family member 12)
- ETAA1 (ETAA1 activator of ATR kinase)
- PACS1 (phosphofurin acidic cluster sorting protein 1)
